# Olanzapine_NCI-H23

Organism: Homo sapiens
Source: Harmonizome dataset Tahoe Therapeutics Tahoe 100M Perturbation Atlas
Set type: drug perturbation
Association: gene-drug perturbation associations by differential expression of gene following drug perturbation
Measurement: gene expression by RNA-seq

Olanzapine perturbation in NCI-H23 cell line (Tahoe Therapeutics)

Increased expression (100):
- AKAP12 (A-kinase anchoring protein 12)
- MCL1 (MCL1 apoptosis regulator, BCL2 family member)
- PDE4D (phosphodiesterase 4D)
- THSD4 (thrombospondin type 1 domain containing 4)
- HERC4 (HECT and RLD domain containing E3 ubiquitin protein ligase 4)
- IGF1R (insulin like growth factor 1 receptor)
- ZSWIM6 (zinc finger SWIM-type containing 6)
- HOMER1 (homer scaffold protein 1)
- ELL2 (elongation factor for RNA polymerase II 2)
- KPNA4 (karyopherin subunit alpha 4)
- HSP90AB1 (heat shock protein 90 alpha family class B member 1)
- SEMA3C (semaphorin 3C)
- OSMR (oncostatin M receptor)
- WWOX (WW domain containing oxidoreductase)
- GRAMD1B (GRAM domain containing 1B)
- RAB7A (RAB7A, member RAS oncogene family)
- CSGALNACT1 (chondroitin sulfate N-acetylgalactosaminyltransferase 1)
- VCL (vinculin)
- TRIP12 (thyroid hormone receptor interactor 12)
- RIMS2 (regulating synaptic membrane exocytosis 2)
- INTS6 (integrator complex subunit 6)
- PPP6R3 (protein phosphatase 6 regulatory subunit 3)
- PDLIM5 (PDZ and LIM domain 5)
- EIF4G3 (eukaryotic translation initiation factor 4 gamma 3)
- PARP14 (poly(ADP-ribose) polymerase family member 14)
- SMURF2 (SMAD specific E3 ubiquitin protein ligase 2)
- PDE10A (phosphodiesterase 10A)
- HIVEP2 (HIVEP zinc finger 2)
- TXNRD1 (thioredoxin reductase 1)
- JMJD1C (jumonji domain containing 1C)
- PITPNC1 (phosphatidylinositol transfer protein cytoplasmic 1)
- FMNL2 (formin like 2)
- IMMP2L (inner mitochondrial membrane peptidase subunit 2)
- WWTR1 (WW domain containing transcription regulator 1)
- PRKCE (protein kinase C epsilon)
- YBX3 (Y-box binding protein 3)
- ATP1B3 (ATPase Na+/K+ transporting subunit beta 3)
- DNAJA1 (DnaJ heat shock protein family (Hsp40) member A1)
- PMEPA1 (prostate transmembrane protein, androgen induced 1)
- STC1 (stanniocalcin 1)
- BICD1 (BICD cargo adaptor 1)
- RRM2 (ribonucleotide reductase regulatory subunit M2)
- GSK3B (glycogen synthase kinase 3 beta)
- DOCK5 (dedicator of cytokinesis 5)
- ATP2B1 (ATPase plasma membrane Ca2+ transporting 1)
- KLF7 (KLF transcription factor 7)
- NFE2L2 (NFE2 like bZIP transcription factor 2)
- SLC38A2 (solute carrier family 38 member 2)
- WNT2B (Wnt family member 2B)
- ADIPOR2 (adiponectin receptor 2)
- NR4A3 (nuclear receptor subfamily 4 group A member 3)
- HNRNPA1 (heterogeneous nuclear ribonucleoprotein A1)
- ITPR2 (inositol 1,4,5-trisphosphate receptor type 2)
- SNAP25 (synaptosome associated protein 25)
- LOC102724023 (glutamine amidotransferase class 1 domain containing 3B)
- HELZ2 (helicase with zinc finger 2)
- TANC2 (tetratricopeptide repeat, ankyrin repeat and coiled-coil containing 2)
- TIPARP (TCDD inducible poly(ADP-ribose) polymerase)
- FUS (FUS DNA/RNA binding protein)
- SVIL (supervillin)
- CMIP (c-Maf inducing protein)
- PTPN12 (protein tyrosine phosphatase non-receptor type 12)
- YAP1 (Yes1 associated transcriptional regulator)
- TRIM59 (tripartite motif containing 59)
- SFPQ (splicing factor proline and glutamine rich)
- NEK10 (NIMA related kinase 10)
- AGO2 (argonaute RISC catalytic component 2)
- RCOR1 (REST corepressor 1)
- ZNFX1 (zinc finger NFX1-type containing 1)
- TRIO (trio Rho guanine nucleotide exchange factor)
- GNB1 (G protein subunit beta 1)
- DUSP16 (dual specificity phosphatase 16)
- MDGA2 (MAM domain containing glycosylphosphatidylinositol anchor 2)
- AEBP2 (AE binding protein 2)
- RABGAP1L (RAB GTPase activating protein 1 like)
- EIF2AK2 (eukaryotic translation initiation factor 2 alpha kinase 2)
- NFAT5 (nuclear factor of activated T cells 5)
- REL (REL proto-oncogene, NF-kB subunit)
- CFAP44 (cilia and flagella associated protein 44)
- DNAH14 (dynein axonemal heavy chain 14)
- ACTN1 (actinin alpha 1)
- ZFAND3 (zinc finger AN1-type containing 3)
- PDE8A (phosphodiesterase 8A)
- SMAD3 (SMAD family member 3)
- HSP90AA1 (heat shock protein 90 alpha family class A member 1)
- TRA2A (transformer 2 alpha homolog)
- IFI6 (interferon alpha inducible protein 6)
- ATP13A3 (ATPase 13A3)
- PHLDB2 (pleckstrin homology like domain family B member 2)
- MRTFA (myocardin related transcription factor A)
- PUM1 (pumilio RNA binding family member 1)
- EIF3B (eukaryotic translation initiation factor 3 subunit B)
- SYNE2 (spectrin repeat containing nuclear envelope protein 2)
- RBM19 (RNA binding motif protein 19)
- UBR4 (ubiquitin protein ligase E3 component n-recognin 4)
- ITSN1 (intersectin 1)
- LPP (LIM domain containing preferred translocation partner in lipoma)
- DOCK1 (dedicator of cytokinesis 1)
- CDK17 (cyclin dependent kinase 17)
- BRD2 (bromodomain containing 2)

Decreased expression (100):
- TFPI2 (tissue factor pathway inhibitor 2)
- SLC2A3 (solute carrier family 2 member 3)
- HSP90B1 (heat shock protein 90 beta family member 1)
- PTMA (prothymosin alpha)
- ZCCHC7 (zinc finger CCHC-type containing 7)
- GAPDH (glyceraldehyde-3-phosphate dehydrogenase)
- GOLGA4 (golgin A4)
- RAD51B (RAD51 paralog B)
- TMEM165 (transmembrane protein 165)
- TOP2A (DNA topoisomerase II alpha)
- RPS3 (ribosomal protein S3)
- ZNF292 (zinc finger protein 292)
- HSPA5 (heat shock protein family A (Hsp70) member 5)
- PHIP (PHIP subunit of CUL4-Ring ligase complex)
- ANKRD12 (ankyrin repeat domain 12)
- ERO1A (endoplasmic reticulum oxidoreductase 1 alpha)
- COPA (coat protein complex I subunit alpha)
- YBX1 (Y-box binding protein 1)
- PDIA6 (protein disulfide isomerase family A member 6)
- RSF1 (remodeling and spacing factor 1)
- RPL37A (ribosomal protein L37a)
- TPI1 (triosephosphate isomerase 1)
- RPL37 (ribosomal protein L37)
- MKI67 (marker of proliferation Ki-67)
- PPP2R5E (protein phosphatase 2 regulatory subunit B'epsilon)
- EEF1A1 (eukaryotic translation elongation factor 1 alpha 1)
- CSDE1 (cold shock domain containing E1)
- CENPF (centromere protein F)
- RPL26 (ribosomal protein L26)
- RPS2 (ribosomal protein S2)
- RPLP1 (ribosomal protein lateral stalk subunit P1)
- RPL12 (ribosomal protein L12)
- RTN4 (reticulon 4)
- RPS8 (ribosomal protein S8)
- TLK1 (tousled like kinase 1)
- RPL17-C18orf32 (RPL17-C18orf32 readthrough)
- GOLGB1 (golgin B1)
- RPL3 (ribosomal protein L3)
- CALM2 (calmodulin 2)
- XPO1 (exportin 1)
- CANX (calnexin)
- GFPT1 (glutamine--fructose-6-phosphate transaminase 1)
- RPS27 (ribosomal protein S27)
- ZFR (zinc finger RNA binding protein)
- PCLO (piccolo presynaptic cytomatrix protein)
- DLGAP5 (DLG associated protein 5)
- RBM25 (RNA binding motif protein 25)
- ATXN2 (ataxin 2)
- BRWD3 (bromodomain and WD repeat domain containing 3)
- POTEF (POTE ankyrin domain family member F)
- TPD52 (tumor protein D52)
- AKAP9 (A-kinase anchoring protein 9)
- SRPK1 (SRSF protein kinase 1)
- KIF5B (kinesin family member 5B)
- WDPCP (WD repeat containing planar cell polarity effector)
- RPS19 (ribosomal protein S19)
- PDIA3 (protein disulfide isomerase family A member 3)
- BBX (BBX high mobility group box domain containing)
- AP3B1 (adaptor related protein complex 3 subunit beta 1)
- RB1CC1 (RB1 inducible coiled-coil 1)
- HELZ (helicase with zinc finger)
- ERRFI1 (ERBB receptor feedback inhibitor 1)
- MNAT1 (MNAT1 component of CDK activating kinase)
- H1-0 (H1.0 linker histone)
- SBF2 (SET binding factor 2)
- CAMKMT (calmodulin-lysine N-methyltransferase)
- USP34 (ubiquitin specific peptidase 34)
- AP2B1 (adaptor related protein complex 2 subunit beta 1)
- KDM3A (lysine demethylase 3A)
- SHC1 (SHC adaptor protein 1)
- MT2A (metallothionein 2A)
- SMC4 (structural maintenance of chromosomes 4)
- CHD1L (chromodomain helicase DNA binding protein 1 like)
- EGR1 (early growth response 1)
- CFDP1 (chromatin remodeling protein CFDP1)
- P4HA1 (prolyl 4-hydroxylase subunit alpha 1)
- CCND2 (cyclin D2)
- NAMPT (nicotinamide phosphoribosyltransferase)
- MYO6 (myosin VI)
- SRP54 (signal recognition particle 54)
- CBX3 (chromobox 3)
- CAPZA1 (capping actin protein of muscle Z-line subunit alpha 1)
- PPFIA1 (PPFI scaffold protein A1)
- RAB6A (RAB6A, member RAS oncogene family)
- DYM (dymeclin)
- SCAF11 (SR-related CTD associated factor 11)
- ZMYND8 (zinc finger MYND-type containing 8)
- SRSF11 (serine and arginine rich splicing factor 11)
- EIF2AK3 (eukaryotic translation initiation factor 2 alpha kinase 3)
- ZBTB20 (zinc finger and BTB domain containing 20)
- MON2 (MON2 regulator of endosome-to-Golgi trafficking)
- TBC1D23 (TBC1 domain family member 23)
- PRKRIP1 (PRKR interacting protein 1)
- CAVIN1 (caveolae associated protein 1)
- RPS6 (ribosomal protein S6)
- NPM1 (nucleophosmin 1)
- ENO1 (enolase 1)
- CPNE8 (copine 8)
- MACF1 (microtubule actin crosslinking factor 1)
- ASH1L (ASH1 like histone lysine methyltransferase)
